Organism: Homo sapiens
Source: Enrichr library LINCS L1000 Chem Pert
Set type: genes differentially expressed after treatment with a drug or compound
Resource: https://clue.io/

Up-regulated or higher (217):
GPRASP3, POLR3F, HADHA, BNC2, ATG9A, CAPZA2, CENPC, ZNF586, AMT, SQLE, CTBP1, REG1CP, CALM3, SRPK3, AMZ2, ABAT, TLCD3A, COL11A2, SYNGR3, CLN3, PRCP, C11orf71, AURKA, BAG4, STIMATE,
ANP32E, CT62, AKAP9, SLC22A5, CFH, SMYD3, ERGIC3, ERLIN1, SRGN, PLP1, GTF2E2, SIKE1, GLO1, SLC38A7, PAN2, EIF2S2, IRS4, C12orf43, HNF4G, CYP4B1, ALDOB, POP5, OTULINL, APEH, CCR3,
MELK, PLXNA1, DYNC1LI1, RITA1, CELF3, HFE, IFT22, KLF3-AS1, ESR1, HOPX, CD81, CYLD, ANKRD12, CDH15, ACTL6B, GLP2R, CACNA1I, ITGB3, PTK2B, CDHR1, BTN2A2, SLC30A10, GTSE1, NTRK2, FOXC2,
LAP3, RFC2, AKAP8L, POLD4, IGSF9B, CTF1, CCHCR1, CCL25, ALDH3A2, TRIM13, BTN3A3, PHGDH, NR0B2, MAGEB2, WASHC3, MAPK1IP1L, DTL, SLC29A1, SPACA9, CCDC59, CAPN10, PLS3, MPIG6B, RFPL2, ETV2,
CCNF, RNASEH2A, PLSCR3, GAPDH, TMEM97, SPPL2B, ARHGAP33, SRC, DMD, CBLL1, CREB3L1, ANO1, PKP3, CEP97, HSP90B1, BSPRY, BAX, ADO, SLC25A13, DICER1, NRP2, ARHGAP15, ZXDB, SSTR3, SLC19A4P,
GJB3, FANCL, PLSCR2, SLC38A6, BOP1, RPL31, CACNA1D, SPINK2, CBLB, DCUN1D4, GARRE1, SLC3A2, RABL6, PLXNB1, CDKN3, GDI2, PLTP, FOSL2, EP300, ERC2, CGGBP1, SOD2, SMC1A, NOTCH1, NREP,
ADCYAP1, BAP1, ARHGAP35, PLOD2, AASS, CLEC16A, PLSCR4, PODXL, ELOVL5, RIMS2, PLXDC1, DDX23, SLC35E2A, ANP32A, CSN3, H2BC8, P4HTM, CASKIN2, CLOCK, ART1, TAF4, ERAP1, DDX18, DBH, CNTN1,
RAD50, HSPH1, GULP1, PLPBP, DMAC2L, DERA, UBE2L6, IFNA2, SERPINB3, AQP8, TP53, ERG, EDEM3, C5, CAP1, ABCD3, EML3, CBX3, EN1, TMEM258, HTRA1, CDX1, ABCA1, AGRN, CANT1,
SNAPC3, SLC22A1, RFX1, KLHL21, ATP5MJ, IMPG1, CAPRIN1, APPBP2, KXD1, FAM168B, ANKRA2, IGHM, APOE, CLCN7, CDC40, JPT2, CCNA2

Down-regulated or lower (162):
SESN1, ASB4, KRT31, ATXN2L, CCDC33, SKP1, FOXG1, GAPDH, STK17A, RIPOR1, C6orf62, ATP8B2, DNAH6, AFF1, ALG8, HS3ST1, HSPA1A, SMNDC1, AGPAT4, CNOT4, ATP2A3, ZNF10, BCL6, CHST3, HAB1,
LMX1B, CCDC40, ASS1, ZNF83, CD24, HBS1L, PRMT8, PLXND1, CD27, CD320, PLCB3, CETN3, AGGF1, GPR135, CSGALNACT2, HPCAL4, TMEM230, CTSE, DPT, ARF1, GABRQ, BHMT2, GYS1, HLA-DMA, KCNJ16,
ARL4A, FERMT2, CASP10, CLUL1, ZFAND5, COPZ1, PGRMC1, RLBP1, ALDH9A1, APRT, BCAT1, DLGAP1, HLA-DRA, KLK13, EHBP1, ERG28, NPR1, COPB2, ANAPC5, ARHGEF18, ACAT2, PAICS, RTN3, CAPG, TP53BP1,
INTS3, NAP1L1, PRPF40A, KRT85, CLIC4, CLEC2B, LPGAT1, PREPL, ZSCAN16, IGFBP1, DOCK2, DDX3X, SNTB2, CLINT1, ATF4, ACOX1, CCNC, ATP5PO, AIF1, IFT74, RTN2, RXYLT1, ARL6IP4, OXA1L, ZYX,
DTX2, CMPK1, ENDOU, COPS8, KIF3B, CLEC1B, FZD9, FAM131A, CDKN2D, ATP6V0E1, NRCAM, YRDC, ART3, AGER, ZNF451, MAPKAPK2, GMDS, NUS1P3, TACC2, HUS1, REEP5, GABRE, ITFG1, ADAM12, CACNA1I,
CIB2, ZZEF1, CHML, SORBS3, DCP1A, GABBR2, NALF2, ADGRA2, ETF1, APOOL, KIAA0509, ANO10, PPID, HTR5A, PTPN13, AGK, ENPP1, SPAG7, EYA2, ELAVL1, TMEM132A, CDC14B, CCDC30, CPNE3, RECK,
CAPNS1, IQCH, ALDOA, ALDH7A1, AHI1, DCPS, COPS7B, APMAP, SEC61A2, FBRS, STXBP1, NPY4R

Gene set: CPC006 VCAP 6H-parthenolide-10.0
